# nicergoline-2058

Organism: Homo sapiens
Source: Harmonizome dataset CMAP Signatures of Differentially Expressed Genes for Small Molecules
Set type: small molecule perturbation
Association: gene-small molecule associations by differential expression of gene following small molecule perturbation
Measurement: gene expression by microarray

Increased expression (100):
- PTGES (prostaglandin E synthase)
- ZMYM6 (zinc finger MYM-type containing 6)
- UBOX5 (U-box domain containing 5)
- EMSY (EMSY transcriptional repressor, BRCA2 interacting)
- HMOX1 (heme oxygenase 1)
- LRP8 (LDL receptor related protein 8)
- PLK3 (polo like kinase 3)
- FOXA2 (forkhead box A2)
- DOCK9 (dedicator of cytokinesis 9)
- SMG1 (SMG1 nonsense mediated mRNA decay associated PI3K related kinase)
- INSIG1 (insulin induced gene 1)
- CACYBP (calcyclin binding protein)
- SOCS6 (suppressor of cytokine signaling 6)
- LRP1 (LDL receptor related protein 1)
- HOXB5 (homeobox B5)
- C1R (complement C1r)
- PPP6R2 (protein phosphatase 6 regulatory subunit 2)
- CCL20 (C-C motif chemokine ligand 20)
- RAD52 (RAD52 DNA repair protein)
- FBLN1 (fibulin 1)
- F3 (coagulation factor III, tissue factor)
- KRIT1 (KRIT1 ankyrin repeat containing)
- NPR3 (natriuretic peptide receptor 3)
- RRP8 (ribosomal RNA processing 8)
- SLC67A1 (solute carrier family 67 member 1)
- PTPRE (protein tyrosine phosphatase receptor type E)
- FUT4 (fucosyltransferase 4)
- KIF5C (kinesin family member 5C)
- TNFSF15 (TNF superfamily member 15)
- NFKB2 (nuclear factor kappa B subunit 2)
- IL6ST (interleukin 6 cytokine family signal transducer)
- MBTPS2 (membrane bound transcription factor peptidase, site 2)
- SLC25A44 (solute carrier family 25 member 44)
- PDE4DIP (phosphodiesterase 4D interacting protein)
- IL1RN (interleukin 1 receptor antagonist)
- TSPAN8 (tetraspanin 8)
- SEL1L (SEL1L adaptor subunit of SYVN1 ubiquitin ligase)
- RALGPS1 (Ral GEF with PH domain and SH3 binding motif 1)
- FER (FER tyrosine kinase)
- OSR2 (odd-skipped related transciption factor 2)
- OTULINL (OTU deubiquitinase with linear linkage specificity like)
- SAMD9 (sterile alpha motif domain containing 9)
- TCF4 (transcription factor 4)
- HOXC5 (homeobox C5)
- SNAP23 (synaptosome associated protein 23)
- CRYGD (crystallin gamma D)
- RGS4 (regulator of G protein signaling 4)
- PALMD (palmdelphin)
- ERAP1 (endoplasmic reticulum aminopeptidase 1)
- THBS3 (thrombospondin 3)
- FGFBP1 (fibroblast growth factor binding protein 1)
- ARAP2 (ArfGAP with RhoGAP domain, ankyrin repeat and PH domain 2)
- PCYT2 (phosphate cytidylyltransferase 2, ethanolamine)
- GPR19 (G protein-coupled receptor 19)
- HMG20B (high mobility group 20B)
- IPO8 (importin 8)
- ZFP30 (ZFP30 zinc finger protein)
- GPR17 (G protein-coupled receptor 17)
- SMAD5 (SMAD family member 5)
- PRKCI (protein kinase C iota)
- TBC1D30 (TBC1 domain family member 30)
- FOXG1 (forkhead box G1)
- ANKFY1 (ankyrin repeat and FYVE domain containing 1)
- TBL1X (transducin beta like 1 X-linked)
- GALNT14 (polypeptide N-acetylgalactosaminyltransferase 14)
- UTY (ubiquitously transcribed tetratricopeptide repeat containing, Y-linked)
- SAT1 (spermidine/spermine N1-acetyltransferase 1)
- CREB1 (cAMP responsive element binding protein 1)
- BMP2K (BMP2 inducible kinase)
- CSF2 (colony stimulating factor 2)
- MMP14 (matrix metallopeptidase 14)
- GLRX (glutaredoxin)
- MTF2 (metal response element binding transcription factor 2)
- IKZF5 (IKAROS family zinc finger 5)
- MAGOH2P (mago homolog 2, pseudogene)
- CTSZ (cathepsin Z)
- ELOVL5 (ELOVL fatty acid elongase 5)
- NR2C1 (nuclear receptor subfamily 2 group C member 1)
- PLEKHM1 (pleckstrin homology and RUN domain containing M1)
- CENPO (centromere protein O)
- SH3TC2 (SH3 domain and tetratricopeptide repeats 2)
- NSD2 (nuclear receptor binding SET domain protein 2)
- TLN2 (talin 2)
- RPS9 (ribosomal protein S9)
- GLYR1 (glyoxylate reductase 1 homolog)
- FBXO38 (F-box protein 38)
- EPS8L1 (EPS8 signaling adaptor L1)
- PCM1 (pericentriolar material 1)
- ARHGEF12 (Rho guanine nucleotide exchange factor 12)
- PPP1R9A (protein phosphatase 1 regulatory subunit 9A)
- CD40 (CD40 molecule)
- SUGP1 (SURP and G-patch domain containing 1)
- MIIP (migration and invasion inhibitory protein)
- AUH (AU RNA binding methylglutaconyl-CoA hydratase)
- RAPGEF5 (Rap guanine nucleotide exchange factor 5)
- VPS37A (VPS37A subunit of ESCRT-I)
- STS (steroid sulfatase)
- INCENP (inner centromere protein)
- SLC30A5 (solute carrier family 30 member 5)
- PHC1 (polyhomeotic homolog 1)

Decreased expression (99):
AAAS, ABCA7, ADCY6, ALPK1, ANKRD17, APOLD1, ARHGAP10, ATP10D, ATP8B2, BAK1, BTBD2, C1orf159, C3orf52, C8ORF60, CAMK1, CCDC85C, CDC42EP1, CEMIP2, CHST10, CLDN15, CMKLR2, CNGB3, CPEB1, CST4, CYP27A1,
DBF4B, DCUN1D2, DNAL4, EAF2, EEIG1, EGF, EPPK1, FAAP24, FPGS, G6PD, GATAD2A, GLI3, GNA12, GUSBP3, HINFP, IRF2BP1, KCNMB3, KDM5C, KIF20A, KLHL26, LPAR6, LRRC37A3, LRRC8E, LY6G5C, ME3,
MOXD1, MYBBP1A, NPY1R, NR3C2, NT5C, NUDT11, OLFML2A, OPLAH, P3H1, PAQR4, PARP3, PFDN1, PIGZ, PIP5K1C, PITPNM1, PLA2G15, PLCD1, POLE, POLR3D, POMT2, PPT2, PYCR1, RAD9A, RARS1, RBM38,
RPAP1, RUNX1-IT1, SCARA3, SLC46A3, TBC1D17, TCN1, TIMM50, TIMP4, TINAGL1, TPK1, TRAPPC6A, TSPYL2, TUBA3C, UBTD1, ULBP2, USP5, WDR91, XYLT2, ZBED1, ZC3H12A, ZNF276, ZNF408, ZNF557, ZNF767P
